Gene list: BRD-K20742498_-666_A375_6.0_h_10.0_um
Species: Homo sapiens
Database: Harmonizome dataset LINCS L1000 CMAP Signatures of Differentially Expressed Genes for Small Molecules
Set type: small molecule perturbation
Association: gene-small molecule associations by differential expression of gene following small molecule perturbation
Measurement: gene expression by L1000 assay

Increased expression (19):
- ANXA10 (annexin A10)
- BHLHE41 (basic helix-loop-helix family member e41)
- CEBPB (CCAAT enhancer binding protein beta)
- CST3 (cystatin C)
- CX3CR1 (C-X3-C motif chemokine receptor 1)
- DDIT3 (DNA damage inducible transcript 3)
- FADS1 (fatty acid desaturase 1)
- FADS2 (fatty acid desaturase 2)
- FDFT1 (farnesyl-diphosphate farnesyltransferase 1)
- GDF15 (growth differentiation factor 15)
- HMGCS1 (3-hydroxy-3-methylglutaryl-CoA synthase 1)
- HMOX1 (heme oxygenase 1)
- INSIG1 (insulin induced gene 1)
- KCNMA1 (potassium calcium-activated channel subfamily M alpha 1)
- MSMO1 (methylsterol monooxygenase 1)
- NIBAN1 (niban apoptosis regulator 1)
- PTGDS (prostaglandin D2 synthase)
- SQSTM1 (sequestosome 1)
- TNFAIP2 (TNF alpha induced protein 2)

Decreased expression (7):
1060P11.3, CEMIP2, IGFBP3, THBS1, TIPARP, TSPAN13, ZMAT3
